Hepg2 Menin-Mll Mi-503 Dmso GSE103327 1
Homo sapiens, Enrichr library RNAseq Automatic GEO Signatures Human

Study: GSE103327
Set type: genes differentially expressed between conditions of a GEO RNA-seq study

Up-regulated or higher (250):
RRAGD, GPR160, CNDP2, HS1BP3, CTSS, ZNF114, ACTBP6, HPD, CACNG4, ZBTB42, SQSTM1, PKN1, GFI1, TGFB1, TRIM50, G6PD, PCDH1, LAIR2, OAS1, TAGLN2, GCNT3, TSPAN4, ACTB, METRNL, ADAM15,
GPAA1, CRIP2, GRAMD1A, SULT2A1, ALDH4A1, DBNDD1, NOS3, HPN, PFKP, SRXN1, SLC25A10, IMPDH1, FUT6, PDLIM2, HPS1, PALLD, SPINT1, SLC27A4, ENTPD2, SLC47A1, ASS1, MT2A, DBN1, TRPV2, RBM24,
C20orf204, ARL8A, RNPEPL1, CBX4, OSTM1, ESRRA, SKAP2, CPTP, MYO15B, RPS6KA4, ATP6V0D1, CYP2S1, CTSA, PHLDA2, IFI30, NEU1, STEAP3, TNFRSF12A, OAF, TRIB3, SLC39A4, C8G, SLC16A6, SERPINE2, HAGHL,
TTC39C, TAMALIN, PCGF2, PWWP2B, AGPAT2, DHRS11, SHC2, PRKAR1B, PHETA1, STXBP1, RENBP, GCKR, SIGMAR1, BGN, SLC66A1, OGG1, S100A11, PKP3, RHOQ, NAPA, RORC, AIFM2, BICDL1, MAPKAPK2, SLC52A2,
STX3, RFLNB, SLC20A1, MTND4P12, HSDL1, MIXL1, ARSA, MFHAS1, LCN10, SDC1, RAD23A, CIDEC, MTMR11, OSGIN1, PGAP6, SLC17A5, SH2D5, TUSC3, FAH, CPLX1, SGK2, IRAK1, CHCHD10, GRAP, ENG,
ENO2, IDH2, GPR157, SLC2A4, PNKD, IL17B, INHBE, EML2, FN3K, NAGS, LRFN4, HKDC1, TNFAIP2, ST6GALNAC2, GDF15, SPON2, BAIAP2L2, PEPD, ACO2, LONP1, CD68, GRINA, TMC7, NPM2, RASD1,
SCN1B, LAD1, CAPN2, AKR1B10, C6orf132, RILP, ADAP1, MICALL2, LAMP1, TUBB3, UAP1L1, MVP, BPIFB2, WBP2, TMC6, TMEM198, TANGO2, MACROD1, DPP3, NABP1, ZNF703, CAPN3, CH17-264B6.3, CORO1B, RAP1GAP,
ZYX, BIRC7, TSKU, ACSS2, BEAN1, MAF, TNFRSF21, TNFRSF14, FBLIM1, MPZL3, TMEM268, PGGHG, ORAI3, HPCAL1, SULT1C2, APEH, CYP1A1, PLTP, KLF16, LDLRAD1, GPSM1, PDLIM7, HSD17B14, LCN15, MGAT4B,
LTBR, ACP5, SHBG, BLVRB, SLC25A25, CYSTM1, CD7, TIMP2, RNH1, CTNS, PTP4A3, B3GNT3, GPD1, ANGPTL8, SPN, ALDH1B1, CTSB, PDGFA, CTSH, GPAT3, CATSPERG, PPDPF, SHROOM1, ABCC3, YARS1,
ACTG1, MAMSTR, TMEM144, CTSD, OGDHL, MEP1A, SOX18, PRSS8, RBCK1, IGFBP4, LGALS3, P2RY8, ITPK1, GBA1, SPOCK2, PTGES2, ASAH1, MAPK12, ST6GALNAC4, TNFSF4, VAT1, PCBP4, MICAL1, KCNAB2, RBM47

Down-regulated or lower (250):
ACAD11, ACSL5, ACSM3, ADH4, ADH6, AFP, AJUBA, AK9, AKR1D1, ALCAM, ANGPTL1, ANTXR1, APBB1, ARHGAP19, ARHGEF26, ARID4A, ARID5B, ART4, ASB9, BAAT, BCL6, BICC1, BIRC2, BRD8, BTN2A2,
C5, C8A, CA14, CADM1, CC2D2A, CDH2, CDKL1, CENPC, CFI, CHST9, CKAP2, CLDN1, CLK1, COG4, COL11A2, COL1A1, COL2A1, COL5A2, COL9A2, CORIN, CREB3L3, CREBZF, CTXND1, CXADR, CYB561,
CYP2U1, DAB2, DAPK1, DCDC2, DDB2, DEPP1, DGKK, DHX40, DKK1, DMPK, DNAJC18, DSE, DTX4, E2F5, EDA2R, EDN1, EFHC1, ELOVL2, ENPP2, EPB41L2, EPB41L5, F13B, FAM184A, FBN1, FBXL21P,
FBXO9, FERMT2, FGA, FILIP1L, FNTB, FOXO4, GAS2, GAS7, GDF7, GJC1, GLCCI1, GLDC, GPR119, GYG2, HBP1, HNMT, IFIT1, IFT80, IFT81, IGDCC3, IL17RB, IL1RAP, ITIH1, ITIH2, KAZALD1,
KBTBD7, KIF20A, LARGE2, LCLAT1, LGR4, LIN7A, LRIG1, LZTFL1, MANSC1, MAOA, MAP2K6, MAP7D2, MATCAP1, MATN3, MERTK, MID1, MLLT3, MPZ, MROH8, MSRB3, MTTP, MXD4, MYEF2, MYH7, MYLK4,
NAB1, NBPF10, NCAPD2P1, NET1, NPNT, NPR2, NR2F1, NRP1, NT5E, NTN4, ODAM, OLFML1, PAGE4, PAH, PAIP2B, PAQR8, PAQR9, PARD3B, PCSK9, PCYT1B, PDE7A, PDGFC, PDZK1, PEG10, PELI1,
PEX6, PHACTR2, PIK3AP1, PKDCC, PLEKHG3, PLK4, PLPP3, PLPPR1, PLXNC1, PM20D2, PPFIBP2, PRKACB, PROM1, PRRT1, PRUNE1, PSIP1, PTCHD4, PXYLP1, RAVER2, RBMS1, RBMXL1, RECK, RFX3, RHBDL2, RHOBTB1,
RP11-404G16.2, SCGN, SCML2, SCN1A, SCN9A, SEMA3C, SERPING1, SFRP4, SGK1, SH2D4A, SH3RF2, SIVA1, SKP2, SLAIN1, SLC13A3, SLC16A1, SLC16A10, SLC16A4, SLC22A8, SLC22A9, SLC23A1, SLC2A2, SLC2A9, SLC38A11, SLC38A2,
SLC38A4, SLC39A14, SLC5A9, SNRK, SNRNP48, SOBP, SOX6, SPEF2, SPTLC3, STMN3, STOM, SULT1C4, SYNGR1, TAF4B, TAFA4, TEF, TESK2, TEX9, TFDP2, TGFBR3, TIA1, TMEM140, TMEM198B, TMEM39A, TMEM45A,
TMEM67, TMPRSS2, TMX2-CTNND1, TRIM10, TRO, TUBB1, TVP23C-CDRT4, TWSG1, UBD, UGT2B10, UGT2B27P, UHRF2, UNC119B, VSNL1, WASF1, ZCCHC2, ZFTA, ZFX, ZNF286A, ZNF331, ZNF385B, ZNF512, ZNF614, ZNF615, ZNF711
